Organism: Homo sapiens
Source: Harmonizome dataset LINCS L1000 CMAP Chemical Perturbation Consensus Signatures
Set type: small molecule perturbation
Association: gene-small molecule associations by differential expression of gene following small molecule perturbation
Measurement: gene expression by L1000 assay

Increased expression (233):
ZNF395 UBE2L6 COASY PRAME DCTN2 PSMB8 GGA2 TOP3B BAZ1B H1-2 IGFBP3 ANGPTL4 TSN IPO13 PREB GJA1 PAN2 IKBKB CLK2 EFNA4 BMERB1 SMARCB1 CTSB ST13 IFI16
PTPRF SLC25A20 CABIN1 TCIRG1 THBS3 MAPK1 PGAP1 DDX23 COLEC12 CIAO2B PPP1R1A MAP2K6 ACO1 RFNG DGKA ESPL1 PRSS16 SPG7 PCOLCE2 OSBPL11 FKBP4 ERCC3 E4F1 SNTA1 UBE2E3
DNAL4 CLASP1 ETFDH TRAF3 GPR161 RARRES1 F12 PLEKHS1 DPEP2 PER2 PLEKHA6 CITED1 DIP2C ADAM9 FAT1 VPS33B NYNRIN VPS54 PRRX2 FGD1 ARNT2 EFS LHFPL2 YJU2B PTPRK
NKX3-2 CLTA EDN3 NIT1 SOSTDC1 BCR SUSD5 FBXL5 GUCY2D NUP62CL S100A3 NAGK POLDIP3 DPF1 TAFAZZIN CSGALNACT1 GSDMB HCN4 STX4 NELFE GALT TST ALOX5 SMARCD3 DENND4B
PLEKHA1 MPPED2 GLCE PPIL2 CTDNEP1 HAS2 CENPT DHX8 SNX13 ARL4C GABRP FRK CAMK2N1 DLL3 CUL4B BTN3A3 DPY19L1P1 TRNAU1AP ROPN1B PACRG ATAT1 MOGS PMM2 CD9 PLAAT4
KLHL22 NRN1 SCAMP4 LOC155060 IL11RA BUB1B SIRPA COL11A2 AP1B1 IL10RA IL1R1 CIAO3 MICAL3 TBX1 PCOLCE TCF12 AEBP1 CS NDRG2 PDGFC POM121L9P AUP1 CLMN MTMR1 GNAT3
GRAMD1B SMPD1 ZBED5 PRPSAP1 CTDSP2 TMEM131 STX16 IRF2 PSME4 SAMM50 RBFOX2 GSTT1 CYB5R3 MCRS1 MGRN1 PPP1R3C PTGES3 H2AC6 SMARCC2 TCF7L1 NDUFA6 CWH43 HADHA CBFA2T2 VPS35L
TOR3A PLOD2 TRIM68 TIA1 TAPBPL NOTCH2 TKTL1 ERCC5 H2BC21 NR0B1 SSBP2 CDK5RAP3 TSSK1B DTNA HIP1R H2BC5 SLC35A1 C1QL1 MINK1 NXPH4 LGSN CA9 TNNI3 PTPN18 ACD
MBD4 HGD ABCG1 GCNT3 MZT2A CRIP1 HGSNAT DENND1B UBXN4 GBP2 MRTFB SLC2A6 EFNB3 EGLN3 TMX4 NEK2 LCMT1 ARF3 ITGA5 RRP7A RTL8A SMCO4 ACOT11 RING1 PHKA1
HOXD11 SEC24B SLC22A5 LPAR2 XPO1 CIB1 PLCL2 LRP5L

Decreased expression (250):
SEM1, ADGRE3, UNC13A, CDK6, MYF5, TRPV5, PTPN1, LAT2, ABCB1, C7, CRYGD, LAMA2, BLK, ART4, GUCY1A2, EXOSC5, STXBP2, HBD, OR1D2, EI24, HRH2, LILRA3, HUNK, RGN, CDK5R2,
RPH3A, LILRA4, RNLS, RPL7, SLC18A1, SNX24, SPIN1, NEU2, SHBG, TNNT2, IKZF4, TMSB4Y, STARD13, SH2D3C, UTP20, CRISPLD2, NBN, ELOC, ERC1, HTR1E, SLC8A2, AEN, DNMT3B, TMEM209, DNAJC6,
KCNA10, OAS2, GJD2, TMEM212, TSHZ2, ZNF536, ETS2, IPCEF1, IQCC, KHDRBS3, CYP7B1, BDH1, GPR32, PLEK, PSG7, SCN10A, SYCP1, OR1F1, TFB2M, NEFM, HSPA12A, CDC42SE1, CDH15, ENTREP2, HTR1F,
PDGFA, GUCY1B1, CHST7, ENDOD1, NYX, BIRC7, NXPE3, LILRA1, PDZD7, MEGF9, BRINP2, CDH6, DYNLL1, TCHH, PRPS2, HMHB1, ZPR1, CARTPT, CCNJL, RPS27L, ATG16L1, TAF5L, RPL22, CELF2, EDIL3,
CC2D2B, FGF23, AOX1, ELAVL3, KLHL29, COX6A1, LST1, TAAR3P, KCNK3, SCN2B, CACNA1D, PKD1L1-AS1, SLC6A13, FLT3, SNCA, SLC39A8, SPRY4, CNTN6, STMN2, TFAM, ACE2, STAC, RBKS, ITGA1, CFAP70,
SPTBN1, LILRA2, FGF22, SIRPB1, UBE2NL, SLC4A1, DNAJB14, AOC4P, CHD1, CNGB3, EHD4, CPA4, IRAK3, RPL26, TSPY1, TRMT112, RTN2, RPS14P3, FFAR2, RNF220, CDC42EP3, FLRT3, DHCR24, SP4, MINDY2,
POMGNT1, RAB8B, PFDN4, CACNA2D3, MRPL33, CYP2W1, MCM4, GDAP1, PHF24, PTER, SLC25A32, NR0B2, IFIT3, RAP2B, AHSP, SAE1, NRIP2, STIP1, CNPY4, LATS1, CREB3L1, GEMIN7, WSCD1, ATF7, P2RX1,
BBC3, USP8, ADAMTS8, BAHCC1, GGPS1, PTEN, MAP1LC3C, KEL, PLCB4, OPA3, ZNF556, TNFRSF10C, OAS3, NTAQ1, CSF3, C21orf91, C8orf33, ZNF493, LDAF1, EEF1E1, PARK7, GATC, LUZP2, CDKN2B, CSTF3,
CARD8, SLC17A1, SPTA1, TASL, NEUROD6, ANXA5, MEST, ABCG4, KCMF1, CCN3, PRMT1, HOXA6, PIP4K2A, SMG1, GSTCD, GUCY1A1, NIPBL, HOXC13, EPM2A, BTN2A3P, SLC7A2, LHPP, KCNMB4, RGS9, GPR22,
ACTL7B, NDUFAF5, ARPC3, CSE1L, MOCS3, USP19, SLC28A1, WNT8B, SLC25A37, CCKBR, IRGQ, GTF2F2, PRMT2IP, AK5, TARS2, H2AZ1, HEATR1, PIM2, IFIT1, HES2, SNAP25, FAM30A, PLXNC1, BORCS8, MRPL44

Gene list: BRD-K81246784
